Organism: Homo sapiens
Source: KnockTF
Method: differential expression after knockdown or knockout of a transcription factor or cofactor; direction is not given

Most changed genes, in the source's order (500):
LSP1, CRYGN, RASAL3, DDI2, SIK1, ALDH3B2, CTRC, GOLGA6A, MDFIC, VAT1L, PDGFRB, SELP, ZNF114, FAM41C, DPYSL4, ABCG1, OR4F21, PSORS1C1, BHMT, NLRP7, MYO1B, CD36, DUOXA1, CPB2, FER1L4,
CBLN1, HOXA3, ADCYAP1R1, PLPP1, TMEM59L, CDH1, ANXA8, PTGER4, ATP2C2, AMBP, MEFV, HLA-L, FXYD4, DPEP1, LCN15, MEIG1, PRSS22, GARIN1B, GLS2, DGKI, FAM167A, PITX3, FOXD4L5, PROK1, CCDC122,
SUSD5, TMEM176A, OVCH2, C5orf47, NPHP1, VSIG2, ARHGEF4, IRX4, NPNT, ABCG5, CNDP1, ZC3H11D, PDE1C, LPA, PLAAT2, LIMCH1, RASD2, TMEFF1, DRD2, C8orf74, UPB1, TTLL6, UGT1A10, CHRNE, AADAC,
KLK7, GARIN2, NR2E3, ST3GAL6, CDC20B, GPX6, CCL3L3, MPO, SLC2A6, IGFL4, DTNA, ZNF385D, ALDH7A1, LGSN, DPYD, SGMS2, OR4E2, SBSN, OR6V1, DTX4, SCN4B, PCBP3, CAPN8, PGLYRP3, PHETA2,
TNFRSF25, H1-1, PYY2, MNDA, CSF2, CMTM2, INPP4B, HK3, NTF3, LRRN4, SLC25A2, PIK3R5, ZNF415, KCNG2, NOX1, ACP4, CPNE6, PDE6C, GNAT2, C19orf18, TRIML1, SPOCK1, CP, POU1F1, VAX2,
PGM1, GREB1L, CACNB4, PTN, EFNB3, CCL25, FZD6, FAT3, ELAVL3, PDGFB, TRPM8, TFAP2B, RBMS1, DGKG, WDR38, RPL13AP20, AQP8, IMPG1, RGS22, IGFBP3, PMP2, ANKRD30A, GRAMD2A, TREML4, SLC38A3,
LOC284648, LMO3, SLC32A1, PPARGC1A, SPTBN5, ZNF827, CHRM3, MMP10, RAPGEF4, RGMB, DPYS, PPP1R1C, CXorf58, CAMK2N2, KLK4, NTRK3, ARL14, DBIL5P2, NKAIN1, SLC6A2, DNAJC5G, HBB, ANKK1, SLC5A5, ANTXRL,
NIBAN3, FCN3, GALR3, SARDH, CRHR1, P4HA3, MIA, CHGB, GRIA2, TTC29, S100A8, TMC2, DDX4, PDLIM3, CADM3, C7orf33, CLEC7A, SPEM1, PSG9, FAM110C, LCN12, ABCG2, KL, UNC45B, PADI3,
COLEC12, ZAR1L, LOC286083, KCNH1, IL17RD, SLC1A7, COL22A1, KRT9, TMEM212, CFAP95, FLVCR2, IQCF6, PAK6, C1QL1, PLLP, ALDH3A2, CALY, ZFP57, MUC5B, KCNK7, C12orf75, GRIN1, RASD1, LOC100240735, MAGED4B,
CXCR4, NR5A1, ANKRD53, ACTC1, LRRC19, ZSCAN5B, TMEM207, MYOF, DUSP15, EBF1, CHI3L2, USP50, NPY1R, SOX8, VSNL1, CRIPTO, COL17A1, ARHGEF10L, DKK4, SLC16A10, MSI1, CH25H, HUNK, EPHB1, IL24,
TBX20, PLAAT5, AFAP1L2, NHERF4, LRRN1, ZDHHC22, CCBE1, OVCH1, AKR1B10, GHR, FAT4, CCDC85A, HES2, CRTAC1, SPEF1, TFPI2, RASAL1, SLC17A3, SLAIN1, PDE9A, PSG3, AKR1B15, LRRC24, AK5, METTL27,
ALB, OR2A7, FRMD1, HCST, SOHLH1, RPL21P28, TCL1B, KRT42P, SAMD3, ABCG4, CLDN22, CGN, FBXO15, S100A2, LINC02393, TTC22, MAMDC2, OLFML1, PRODH2, ALOX12B, NANOS1, GPR20, FOLR2, TLX2, ACOXL,
FAM153A, VNN2, COX7A1, MSMB, PLEKHA7, PROM2, LOC440700, RSPH6A, PDZD7, ZSCAN16, GPR84, DQX1, XCL1, SPATA8, SLC14A1, CDH8, FLACC1, ANXA13, SLC1A2, PLG, PTPRE, FST, CYP27A1, SERPINA10, HORMAD1,
PTPRK, CIMAP2, CAGE1, CLEC3A, SLC9A9, FAM9C, TMEM132E-DT, SPATA31J1, KRTAP5-9, ITGA6, SYNPO2L, SP7, SLC35F1, CNGA1, PLN, IL12RB1, EGR2, DTX1, PPP1R1A, MAPK4, PLAC8, GLT1D1, KRT1, NPR1, C11orf16,
ZNF135, LOC221122, HSPB7, NEU4, DISP2, LAMA2, CAV1, EYA2, GCKR, SLC13A5, SLC16A11, PLS3, WNT11, PCP4L1, SPINT2, FRMD6, RBP1, PITX2, YBX2, ARHGEF5, RGS11, ESYT3, LOC574538, ERMN, PLSCR2,
ADAP2, WWTR1, OCA2, S100A9, KLHL10, NCAN, SPATA21, LCN2, CCDC27, MMP13, SYT14, GPC6, CD209, KCNC1, FUT6, MYOZ3, CIMIP2A, TMEM229B, FCGR3A, SRGAP3, APOC4, SCARNA16, KIRREL2, GCNT3, DNAAF8,
NKD1, GUCA1A, ANKRD44, FAM110B, USP6, SMAD1, IFITM5, GAS7, DIO1, CRB1, ADCY5, EFEMP1, KLRC3, LAG3, TPH2, CACNA1F, FGD3, SDC2, OR2A20P, IYD, CYP3A43, SEMA3C, MSLN, LIM2, TPO,
PDC, CHRNA2, DNAI1, TTLL9, HNF1A, IL33, NUP210L, FBLN7, GLRA1, RGR, TMPRSS15, CABP1, FGF19, ADORA1, ENPP6, LINC01600, PLD4, DEFB103A, OR2Z1, B3GALT5, DNAH2, ZNF829, TMPRSS11B, KRT3, PCDH18,
SIGLEC15, DTHD1, LHFPL5, CEACAM16, RPL23P8, RAB9BP1, PNMA2, INMT, LOC283299, DGCR5, ATP2B3, TBX21, TPD52L3, COL23A1, CRISPLD2, BTN1A1, SEC14L4, ENPP2, NMNAT2, FOXL1, NLRP10, TMEM121B, PRSS55, CYP26C1, RNF222,
ATAD3C, NHSL1, NRG2, NBEA, RAPH1, PDE6G, LEFTY2, SLC26A7, CHN1, MAGEA10, MPZL2, GPR143, KIRREL3, LGALS4, KCNJ4, TEKTIP1, SLIT3, ANKRD7, GAB4, HSD17B7P2, PHOSPHO1, CA4, JAG1, PCSK1N, PGM5

Perturbed factor: TCP1 (DataSet_02_194)
